CPC014 PC3 6H-erlotinib-10.0
Homo sapiens, Enrichr library LINCS L1000 Chem Pert

Set type: genes differentially expressed after treatment with a drug or compound
Resource: https://clue.io/

Up-regulated or higher (32):
IGHM ZNF839 TCF12 TBC1D1 DTNA GABPB1 C2CD5 CNOT3 SLC27A3 CEP76 GRIK1 ZNF93 POLR1HASP ZNF84 ZRSR2 ADH5 PTMA XK PDE4DIP IL27RA DNMT1 KLHL26 CDH3 ZP2 GRID2
HAVCR1 BRD3OS ASRGL1 PPP1CA CYP2W1 ZNRF4 SNCA

Down-regulated or lower (19):
- ABCA1 (ATP binding cassette subfamily A member 1)
- ANKRA2 (ankyrin repeat family A member 2)
- APOC4 (apolipoprotein C4)
- ASGR2 (asialoglycoprotein receptor 2)
- ASIC2 (acid sensing ion channel subunit 2)
- BABAM2 (BRISC and BRCA1 A complex member 2)
- BMP7 (bone morphogenetic protein 7)
- BNC2 (basonuclin zinc finger protein 2)
- BRCA2 (BRCA2 DNA repair associated)
- CADM4 (cell adhesion molecule 4)
- CASP10 (caspase 10)
- CTRB2 (chymotrypsinogen B2)
- DCAF6 (DDB1 and CUL4 associated factor 6)
- EHD1 (EH domain containing 1)
- NMT1 (N-myristoyltransferase 1)
- PRKAR1B (protein kinase cAMP-dependent type I regulatory subunit beta)
- RRAGA (Ras related GTP binding A)
- SLC35F6 (solute carrier family 35 member F6)
- TGFBR2 (transforming growth factor beta receptor 2)
